Gene list: CRCGN015_HEPG2_48H:B18
Species: Homo sapiens
Database: Harmonizome dataset Carcinogenome Chemical Perturbation Carcinogenicity Signatures
Description: beta-naphthoflavone 11.11 um perturbation at 48 h in HEPG2 (Carcinogenome)
Set type: small molecule perturbation
Association: gene-small molecule perturbation associations by differential expression of gene following small molecule perturbation
Measurement: gene expression by L1000 assay

Increased expression (162):
HMOX1, ABHD4, CTSL, P4HTM, TXNRD1, HOXA10, SNX11, NUCB2, MAPK13, GCLM, PHKA1, SQSTM1, KIF5C, REXO2, KEAP1, PLSCR3, TRIB1, FHL2, ABCB6, FOSL1, EGR1, GADD45B, BLCAP, TRIB3, ALAS1,
VAT1, DRAP1, ZFP36, EVL, FAH, ABCC5, PCDHB16, IER3, DNTTIP2, EIF6, PSMD14, PSMD2, TUBB6, CCND3, SERPINE1, NAV3, TALDO1, JUN, DLGAP3, NQO1, UNKL, AMPD2, RHOF, EMC3, UTP11,
PRDX1, LRP10, PHC2, SEC61A1, UCHL1, NANOS3, ALDOC, TSLIG3A, GRB10, GBE1, PIR, IL4R, SLC35F2, UGDH, SRPX, CEMIP2, TOMM34, TRIM16, TNFRSF1A, SLC7A11, MANF, DCTD, TTI1, PFN2, PROCR,
CTSG, HOXA10-HOXA9, FASTKD5, AATF, CBR1, CYP4F11, DHRS7, HOXA11, NAP1L2, S100A11, TMEM208, EIF2B5, CDA, ALDH3A1, STX1A, ELOVL1, VWF, SLC36A1, MAP2K5, ABCC2, RABGEF1, CES1, PELO, YY1AP1, GOLM1,
TTC4, MYC, RAB5IF, CLPX, ATP6V0E1, BLVRB, ARPC1B, NOP16, SQOR, LOC128966597, BATF, CCR7, UBL4A, CAVIN1, CD55, ALG3, PARL, IMPDH1, CDK5RAP2, AZU1, AKR1C1, KIZ, GRAMD1B, VAPA, VSIG4,
PPIB, EXOC1, TM4SF1, RAP1GAP, BLTP3B, TRIP4, GTF3C1, AKR1C3, CD163, EMC7, BAG2, ATP6AP1, EIPR1, AARSD1, LAMA2, ARHGAP12, YARS1, CSTF2, PSMD13, EBNA1BP2, FOXD1, RPH3AL, RAI1, SERPINB8, TMED3,
DPY19L1, MYDGF, TXNL1, ZNF274, MNT, IER2, PRTN3, ADM, TIPARP, DYNC1H1, NUDT9, DENR

Decreased expression (351):
CXADR, APOH, TF, PROM1, NCK1, C5, FAIM, APOA2, IL17RB, STMN1, FBF1, FBXO7, NUSAP1, S100A1, SLC17A2, HMGCR, CEP70, CELSR2, COG7, IL7, PIMREG, VAV3, HMGA2, ZDHHC4, AURKB,
PYGL, KLHDC2, LEFTY1, FDFT1, GRIK1, KCNK10, ASGR1, SESN1, SOAT2, CEACAM7, ERN2, PAPSS1, RNLS, ZNF124, CXCR6, HNMT, MREG, BIRC5, CCHCR1, CEP57, RNF130, RNF125, TLE1, CPB2, CCL20,
ALG12, GDPD5, PPP1R1A, YBX2, PLEKHJ1, MYO18A, PGPEP1, SERPINA7, ZMYM3, CLMN, RBMX, TMEM212, PSRC1, BIRC3, CBFA2T3, FUT3, MAP4K4, FKBP1B, CER1, BEX4, SERPINA5, NCAPD2, TNFRSF14, PSME1, SERPINF1,
SDC2, UBE2W, CCNA2, CCNB1, ADGRF1, PACS2, PGM1, POGLUT1, NFKBIA, ITIH3, CES3, NXPE4, CARHSP1, ASF1B, GYG2, GLUL, EZH2, SHOX, ELAC1, C4BPA, RRAGB, MOB3B, KRT83, ALDH7A1, SYNE2,
CCDC15, MS4A12, PECR, LTB, ZKSCAN3, INHA, FOXH1, EHHADH, NTAN1, NLRP4, SERPINA4, MMP15, KIF15, RPA3, CCL16, ITGB8, FUZ, IQCC, TMBIM4, LITAF, TLR3, TTPA, AMOT, LGR5, SUN1,
PNPLA3, NEUROD6, ADH6, XRCC2, CCL24, LPAR6, PLK4, PDE6D, HRH2, NCK2, PLA2G3, HGFAC, VASH1, H2AZ2, NOX1, SERPINF2, PIPOX, PHACTR4, TM7SF2, SLC28A3, IFITM3, GABRD, CSPG4, MXD3, ASPM,
CATSPERB, E2F8, EPS8L2, CENPA, GPLD1, SSBP3, A1CF, NFYB, AGAP1, HOXC11, SLC7A10, KANSL1L, MSH2, RNF5, ISYNA1, ONECUT1, TM7SF3, OIP5, SLC29A2, BPHL, TPM2, P2RX7, NKX2-2, TOP2A, OSGEPL1,
GNE, TMEM63A, DHCR24, NUDT6, HADH, LRRC61, SOX3, RYK, RIPPLY3, MYL9, DUSP10, IFITM1, LOC128966586, RNF19A, AMBP, SLC6A12, DBNDD1, HACD3, CYP26B1, TGIF2, ITIH2, EPB41L2, MKNK1, CCNB2, NEK2,
PBLD, GFRA1, B4GALT6, GINS1, COL1A2, SREBF2, TJP3, ATF7IP2, RIDA, MACROH2A2, TARBP1, PAH, ZNF33B, SRD5A3, TTC21B, DPF1, SKI, PYCARD, GABRA3, PROZ, ZG16, P2RX3, RNF186, GBA3, LSM2,
KIF11, C8A, FCHSD2, CYP27A1, L2HGDH, MNS1, ELSPBP1, ERBB3, TBC1D31, ST8SIA1, EDIL3, B4GAT1, ZNF652, CD1E, CA4, HLA-F, HMGN2, DUSP9, SMIM41, DNAH7, TLR5, KMO, ANO2, TRIB2, ST13,
ANKRD36C, SOX5, MIS18A, PRKCB, CLIC4, YWHAH, AHCY, GALNT12, CYP7A1, AAAS, NRTN, YPEL1, PICK1, APOL6, DBI, AGPAT1, SRSF4, SPATA6, CCKBR, PARD6A, KHDRBS3, POLH, GCHFR, ATP10B, CSPP1,
LRRC31, WNT8B, CCN5, FGL1, ZMYM6, CD7, SERPIND1, SULF1, ARHGEF10L, HACL2, SHMT1, CSF2RB, GRAP2, CYP20A1, CCR5, AKAP5, SELENBP1, ONECUT2, MYD88, CCR6, GABBR1, RGS7, DCC, KCNE2, CYP4F12,
SLC2A11, GNG7, PIERCE1, LILRA4, CCDC33, LAX1, HMGB2, ZIC3, TPM1, CEP131, S100B, FOXM1, XRCC1, TAPBPL, SRP9, SLC7A5, SGCD, CLEC4A, FTCD, HOXC4, CIRSR, EIF5, ZBTB14, CLDN14, PCSK1,
HPX, DMAC2L, SLC17A4, SCN1A, PSIP1, MRE11, PIK3R2, GAS1, CD1B, IFNGR1, CHRM3, CDCA4, MKRN3, BTN2A2, ADTRP, MB, ZNF160, UGT2B15, SLC35E2B, PGCKA1, RAB17, GRK3, RAB26, KCNA5, CDH8,
ACSM5
